# CPC006 SKM1 6H-BRD-K73261812-10.0

Organism: Homo sapiens
Source: Enrichr library LINCS L1000 Chem Pert
Set type: genes differentially expressed after treatment with a drug or compound
Resource: https://clue.io/

Up-regulated or higher (87):
- LAG3 (lymphocyte activating 3)
- STX1A (syntaxin 1A)
- ASRGL1 (asparaginase and isoaspartyl peptidase 1)
- CBLL1 (Cbl proto-oncogene like 1)
- WASHC3 (WASH complex subunit 3)
- BBS4 (Bardet-Biedl syndrome 4)
- EIF4B (eukaryotic translation initiation factor 4B)
- DRD2 (dopamine receptor D2)
- PPIA (peptidylprolyl isomerase A)
- AP2S1 (adaptor related protein complex 2 subunit sigma 1)
- TJP1 (tight junction protein 1)
- DNM1L (dynamin 1L)
- ABCA5 (ATP binding cassette subfamily A member 5)
- ZXDB (zinc finger X-linked duplicated B)
- DNTTIP2 (deoxynucleotidyltransferase terminal interacting protein 2)
- PPFIBP2 (PPFIB scaffold protein 2)
- CAPZB (capping actin protein of muscle Z-line subunit beta)
- HBB (hemoglobin subunit beta)
- CYP2J2 (cytochrome P450 family 2 subfamily J member 2)
- CTRB2 (chymotrypsinogen B2)
- GLRX (glutaredoxin)
- ZXDC (ZXD family zinc finger C)
- RRP8 (ribosomal RNA processing 8)
- ARSD (arylsulfatase D)
- COL8A2 (collagen type VIII alpha 2 chain)
- CEP72 (centrosomal protein 72)
- ZSCAN5A (zinc finger and SCAN domain containing 5A)
- ASCL3 (achaete-scute family bHLH transcription factor 3)
- HNRNPA3 (heterogeneous nuclear ribonucleoprotein A3)
- LSM14A (LSM14A mRNA processing body assembly factor)
- COMMD4 (COMM domain containing 4)
- IL16 (interleukin 16)
- CENPN (centromere protein N)
- ST3GAL6 (ST3 beta-galactoside alpha-2,3-sialyltransferase 6)
- CDH3 (cadherin 3)
- CTF1 (cardiotrophin 1)
- ALDH6A1 (aldehyde dehydrogenase 6 family member A1)
- OGT (O-linked N-acetylglucosamine (GlcNAc) transferase)
- CEP76 (centrosomal protein 76)
- JUN (Jun proto-oncogene, AP-1 transcription factor subunit)
- CYP2W1 (cytochrome P450 family 2 subfamily W member 1)
- ITGB3 (integrin subunit beta 3)
- PTPN22 (protein tyrosine phosphatase non-receptor type 22)
- DYNC2LI1 (dynein cytoplasmic 2 light intermediate chain 1)
- ZWINT (ZW10 interacting kinetochore protein)
- DOCK6 (dedicator of cytokinesis 6)
- TRIM13 (tripartite motif containing 13)
- MAIP1 (matrix AAA peptidase interacting protein 1)
- ADH5 (alcohol dehydrogenase 5 (class III), chi polypeptide)
- CDHR1 (cadherin related family member 1)
- IL22RA1 (interleukin 22 receptor subunit alpha 1)
- TCF12 (transcription factor 12)
- ADCY2 (adenylate cyclase 2)
- INHBE (inhibin subunit beta E)
- SNCA (synuclein alpha)
- ARL6IP4 (ARF like GTPase 6 interacting protein 4)
- TANC2 (tetratricopeptide repeat, ankyrin repeat and coiled-coil containing 2)
- PNLIPRP2 (pancreatic lipase related protein 2 (gene/pseudogene))
- ZSWIM1 (zinc finger SWIM-type containing 1)
- IER3IP1 (immediate early response 3 interacting protein 1)
- ASMT (acetylserotonin O-methyltransferase)
- AKAP13 (A-kinase anchoring protein 13)
- CD40 (CD40 molecule)
- GRID2 (glutamate ionotropic receptor delta type subunit 2)
- ADRA2A (adrenoceptor alpha 2A)
- B9D2 (B9 domain containing 2)
- INPP5B (inositol polyphosphate-5-phosphatase B)
- PTPRJ (protein tyrosine phosphatase receptor type J)
- ITGB5 (integrin subunit beta 5)
- ADRA2B (adrenoceptor alpha 2B)
- ZWILCH (zwilch kinetochore protein)
- DPT (dermatopontin)
- KLHL20 (kelch like family member 20)
- XK (X-linked Kx blood group antigen, Kell and VPS13A binding protein)
- YIPF1 (Yip1 domain family member 1)
- ERLIN1 (ER lipid raft associated 1)
- AAK1 (AP2 associated kinase 1)
- IFNA2 (interferon alpha 2)
- DNAJC7 (DnaJ heat shock protein family (Hsp40) member C7)
- RBM15B (RNA binding motif protein 15B)
- ALG8 (ALG8 alpha-1,3-glucosyltransferase)
- TALDO1 (transaldolase 1)
- ALMS1 (ALMS1 centrosome and basal body associated protein)
- SCRN1 (secernin 1)
- C2CD5 (C2 calcium dependent domain containing 5)
- BMAL1 (basic helix-loop-helix ARNT like 1)
- ABCA6 (ATP binding cassette subfamily A member 6)

Down-regulated or lower (40):
- ABL1 (ABL proto-oncogene 1, non-receptor tyrosine kinase)
- AKIRIN2-AS1
- ALDH9A1 (aldehyde dehydrogenase 9 family member A1)
- ALDOA (aldolase, fructose-bisphosphate A)
- API5 (apoptosis inhibitor 5)
- ARID3B (AT-rich interaction domain 3B)
- ASPN (asporin)
- BIRC7 (baculoviral IAP repeat containing 7)
- CACNB2 (calcium voltage-gated channel auxiliary subunit beta 2)
- CCL5 (C-C motif chemokine ligand 5)
- CDK10 (cyclin dependent kinase 10)
- CEP57 (centrosomal protein 57)
- CLEC1B (C-type lectin domain family 1 member B)
- CORO1A (coronin 1A)
- DAXX (death domain associated protein)
- ECEL1 (endothelin converting enzyme like 1)
- EHMT1 (euchromatic histone lysine methyltransferase 1)
- GRB10 (growth factor receptor bound protein 10)
- HCG4 (HLA complex group 4)
- HSPH1 (heat shock protein family H (Hsp110) member 1)
- MEAK7 (MTOR associated protein MEAK7)
- MELK (maternal embryonic leucine zipper kinase)
- OXCT1 (3-oxoacid CoA-transferase 1)
- PLEKHH3 (pleckstrin homology, MyTH4 and FERM domain containing H3)
- POLR1HASP (POLR1H antisense, pseudogene)
- STX4 (syntaxin 4)
- TBC1D16 (TBC1 domain family member 16)
- TSPOAP1 (TSPO associated protein 1)
- ZNF839 (zinc finger protein 839)
- ZNF84 (zinc finger protein 84)
- ZNF93 (zinc finger protein 93)
- ZNHIT1 (zinc finger HIT-type containing 1)
- ZNRF4 (zinc and ring finger 4)
- ZP2 (zona pellucida glycoprotein 2)
- ZPBP (zona pellucida binding protein)
- ZRSR2 (zinc finger CCCH-type, RNA binding motif and serine/arginine rich 2)
- ZSCAN12 (zinc finger and SCAN domain containing 12)
- ZSCAN16 (zinc finger and SCAN domain containing 16)
- ZYX (zyxin)
- ZZEF1 (zinc finger ZZ-type and EF-hand domain containing 1)
